# CPC008 HEPG2 6H-tl hras26 brd-k01877528-10.0

Organism: Homo sapiens
Source: Enrichr library LINCS L1000 Chem Pert
Set type: genes differentially expressed after treatment with a drug or compound
Resource: https://clue.io/

Up-regulated or higher (32):
- ABCA1 (ATP binding cassette subfamily A member 1)
- ACSF2 (acyl-CoA synthetase family member 2)
- ACTL7A (actin like 7A)
- ADA (adenosine deaminase)
- ADD3 (adducin 3)
- ADH5 (alcohol dehydrogenase 5 (class III), chi polypeptide)
- ALG8 (ALG8 alpha-1,3-glucosyltransferase)
- AMZ2 (archaelysin family metallopeptidase 2)
- CLN3 (CLN3 lysosomal/endosomal transmembrane protein, battenin)
- CMAS (cytidine monophosphate N-acetylneuraminic acid synthetase)
- DTL (denticleless E3 ubiquitin protein ligase adapter)
- HLF (HLF transcription factor, PAR bZIP family member)
- HLTF (helicase like transcription factor)
- HOMER2 (homer scaffold protein 2)
- HSPG2 (heparan sulfate proteoglycan 2)
- IDUA (alpha-L-iduronidase)
- IL17RC (interleukin 17 receptor C)
- KAZN (kazrin, periplakin interacting protein)
- KCNK5 (potassium two pore domain channel subfamily K member 5)
- MRPL24 (mitochondrial ribosomal protein L24)
- MSX1 (msh homeobox 1)
- NR3C1 (nuclear receptor subfamily 3 group C member 1)
- PSG3 (pregnancy specific beta-1-glycoprotein 3)
- PTK2B (protein tyrosine kinase 2 beta)
- PTPRJ (protein tyrosine phosphatase receptor type J)
- SLC25A46 (solute carrier family 25 member 46)
- TADA3 (transcriptional adaptor 3)
- TBC1D1 (TBC1 domain family member 1)
- TGFB2 (transforming growth factor beta 2)
- TOX4 (TOX high mobility group box family member 4)
- ULK2 (unc-51 like autophagy activating kinase 2)
- ZNF512B (zinc finger protein 512B)

Down-regulated or lower (17):
C2CD2, CA4, CACNB1, CARMIL1, CEP68, CHI3L1, CHMP6, COPS8, DPP6, DR1, GGA1, GOSR1, HDAC6, RAI14, RBKS, TICAM1, TMCO1
